# Transgenerational Effects Mitochondrial Supplementation GSE114985 1

Organism: Mus musculus
Source: Enrichr library RNAseq Automatic GEO Signatures Mouse
Set type: genes differentially expressed between conditions of a GEO RNA-seq study

Up-regulated or higher (250):
AC244694.1, Acsbg1, Actn1, Acvrl1, Adam33, Adamts19, Adgrg2, Adgrl3, Adora1, Aebp1, Afap1l1, Ahnak, Ajuba, Alcam, Aldh3a2, Anpep, Antxr2, Anxa2, Apoe, Arhgef17, Arhgef5, Astn2, Atf3, Atp1b1, Bace2,
Bhlhe40, Bmyc, Bnc2, Boc, C130074G19Rik, C1s1, Cald1, Cav1, Cavin1, Cavin2, Cdon, Cfap161, Cfap54, Cftr, Cgn, Chrna4, Clcf1, Cldn15, Col12a1, Col14a1, Col4a5, Col6a1, Col6a2, Colec12, Cpe,
Creb3l2, Crip1, Cybrd1, D630039A03Rik, Dagla, Dbn1, Dclk1, Dhrs1, Doc2b, Dock11, Dsc2, Dtx1, Efemp1, Efnb1, Egr1, Eln, Emp2, Enpp2, Epb41l1, Ephb1, Ephb2, Ephb4, Esam, Ets1, Exph5,
F11r, Fbln2, Flna, Flnc, Flrt1, Flrt2, Fmo2, Fmod, Fndc1, Fos, Fosb, Fosl2, Fras1, Frem2, Frmd4b, Frmd6, Fzd4, Gabbr1, Gabra4, Garin4, Gas1, Gata6, Gcnt2, Gm10220, Gm1979,
Gm21663, Gm21680, Gm21698, Gm21983, Gm5067, Gm8113, Gm9758, Gpc3, Gpm6a, Gprc5c, Gprin3, Gsn, Gvin2, Gxylt2, Hk2, Hmgcs2, Hpgd, Hs3st3a1, Hsd17b2, Hspb1, Igfbp2, Igfbp5, Il16, Ildr2, Itgb8,
Jrk, Kdelr3, Kdr, Kifc3, Kirrel1, Klf6, Krt19, Krt7, Krt8, Lama5, Lamb2, Lef1, Lgals2, Lgals7, Lgr5, Lhx9, Limch1, Lratd2, Lrch2, Lrrc7, Lrrk1, Lsr, Map3k3, Megf6, Mest,
Met, Mfge8, Mgat3, Mmp11, Msln, Mst1r, Muc16, Myrf, Nectin2, Nedd9, Nfkb1, Nnat, Nod1, Nrn1, Ntng1, Nxnl2, Nynrin, Oasl2, Olfml2b, Palld, Papln, Pcdh18, Pcdh19, Pcdhga10, Pcdhga5,
Pcnx2, Pcolce, Plk3, Plp2, Plxdc1, Plxna4, Plxnb1, Podxl, Ppp2r2c, Prrt4, Ptgs2, Ptk7, Ptpn14, Ptprd, Ptprm, Rabep2, Rai14, Rarres2, Rgs11, Rnf122, Zfp36, Rnf144b, RP23-179K7.3, Rspo1, Rusc2,
S100a10, Samd12, Scpppq1, Scube3, Scx, Sdc4, Sema3a, Sema6d, Serping1, Setbp1, Sfxn3, Shisa6, Slc39a4, Slc4a3, Slc4a4, Smarca1, Soat1, Socs3, Sorcs1, Speer4a1, Speer4a2, Speer4b, Speg, Srrm4, Stk26,
Stum, Tacc2, Timp2, Timp3, Tlr5, Tmie, Tmsb4x, Tnfrsf19, Trf, Tspan5, Unc45b, Upk1b, Upk3b, Usp13, Vat1l, Vmn2r87, Vwa5a, Wls, Wnt2b, Wnt9a, Zc2hc1c, Zfp109, Zfp185, Zfp862-ps, Zhx2

Down-regulated or lower (250):
1700067K01Rik, 2700049A03Rik, 2700099C18Rik, Aaas, Abcc4, Adcy1, Afg2a, Agtpbp1, Aknad1, Alox5, Alyref, Angpt2, Ankfy1, Ankrd27, Apeh, Asf1b, Rad54l, Aunip, Bard1, BC025920, BC049715, BC055324, Bclaf3, Bin2, Brca2,
Brip1, Bub1, C1galt1c1, Cabin1, Cactin, Carmil2, Casp8ap2, Ccdc15, Ccdc88c, Ccsap, Cdc7, Cdca2, Cdca5, Cecr2, Cenph, Cep162, Cep192, Cep295, Cep83, Cfap119, Chd7, Chek1, Chga, Chuk, Clasp2,
Cltb, Cnot3, Coa4, Cog8, Dars2, Dcaf8, Dclk2, Dclre1b, Ddias, Ddx27, Ddx46, Cit, Diaph3, Dnah5, Dnajc11, Dnmt1, Dpf3, Dsn1, Dym, Dynlt1a, Eaf1, Eed, Ehhadh, Eif3k, Eif4enif1,
Elmod2, Ep400, Epg5, Espl1, Exo1, Faf1, Fam133b, Fam193b, Fancc, Fancd2, Fanci, Fdft1, Fgd6, Fmr1, Gan, Gatad2a, Gfra4, Gga3, Gimap1, Gins1, Gm12266, Gm13854, Gm15982, Gm21985, Gm26620,
Gm29486, Gm43213, Gm4707, Gm5616, Gm9085, Gm9958, Gnb1l, Gtf2a2, Gtf2f1, Hddc3, Hectd3, Hells, Hjurp, Immt, Inpp5k, Rif1, Ipp, Ippk, Iqgap3, Iws1, Jade3, Kbtbd6, Kif14, Kif20b, Kif4,
Kntc1, Kpna2, Kpna2rt, Larp1b, Lin28b, Lmbr1, Lpcat1, Lrp8, Lsm2, Mad1l1, Mad2l1, Mageb16, Mastl, Mcm8, Mcph1, Mdc1, Med19, Mfap1a, Micu2, Mre11a, Mms19, Mybl2, Nasp, Nav3, Ncapg,
Ncbp3, Ndufb7, Necap2, Nelfcd, Nhp2, Nrm, Nup160, Orc1, Orc5, Pacs2, Padi2, Palb2, Pask, Paxip1, Pdik1l, Pdpk1, Pgm2l1, Pkmyt1, Pmvk, Poc1a, Poc5, Polb, Pole, Polq, Rpa2,
Pop5, Pou2f1, Ppan, Ppp6r1, Prc1, Prim2, Prkdc, Prom1, Psmc3, Rad18, Rad50, Rad51c, Rcc1, Pan2, Rfc4, Rnf141, Rnf168, Rnf216, RP23-430L2.2, Rptor, Rtel1, Rttn, Runx3, Sack1g, Samd1,
Sapcd2, Sec11c, Senp1, Sft2d1rt, Slc15a4, Rfc1, Slc35g1, Slc4a5, Slc6a20b, Smc4, Smchd1, Sp110, Spc24, Sprtn, Stard7, Supt4a, Suv39h1, Suv39h2, Tacc3, Tex2, Timeless, Tinf2, Tmem177, Tmem186, Traip,
Tsc1, Tspan13, Ttk, Ttc39a, Ttf2, Txndc9, Ube2t, Ubxn6, Uhrf1, Usf3, Usp37, Usp39, Utp25, Vrk3, Wdr55, Wdr62, Wdr70, Wdr76, Zc3h6, Zfand2b, Zfp142, Zfp169, Zfp39, Zfp414, Zfp850

Study: GSE114985
